# Trolox

Organism: Homo sapiens
Source: Enrichr library LINCS L1000 Chem Pert Consensus Sigs
Set type: genes differentially expressed after treatment with a drug or compound
Resource: https://maayanlab.cloud/sigcom-lincs/#/Download

Up-regulated or higher (244):
SCG2, MSH6, ALAD, PBX1, TXNL4A, ABCA7, PIK3IP1, ID4, CST7, PDE3B, ROBO1, FKBP11, NDRG1, CDC34, CLIC3, GRB14, STUB1, PCP4, GCH1, CASP10, ADIPOQ, LMO3, NKG7, TXNIP, CD8A,
FRS2, ST3GAL5, LRP4, DCTN4, GLMN, FAM13A, AHSP, LMAN1, DES, MTHFD1, MYH10, NFATC2IP, CAPN7, PBX3, TXNDC15, AP3S1, GHR, TMEM47, IFITM1, AKT1, PAN2, MXRA7, RPL36AL, IRS1, AHNAK2,
GZMA, AMIGO2, CSGALNACT1, LRIG1, IFRD2, SPARC, CXCL10, MAPKAPK2, TFPI2, MEOX1, RAB13, ITGB3, FARSA, G0S2, CCL8, SCYL2, SLC39A6, C1QTNF3, POLR2I, PGD, FOSL2, STXBP1, CXCL9, TGFB1, OGT,
MLLT3, MBTPS1, SORBS1, EML4, IRS2, COL9A3, NPY, NSA2, TIMM13, AGR2, EDNRA, GPI, KIT, CD8B, DFFA, ETS1, ITGAM, DOCK9, DMD, GNAL, PDE10A, TENM3, ELL2, LGALS3BP, ALDH1A1,
SCG5, KLHL23, EML3, CXCL11, SEMA4C, FCN1, MGLL, LYZ, CALB1, TARP, PRF1, AGPAT2, IFI35, MRPL19, VAPB, CACNA2D2, PFKFB3, HOMER1, ADGRG2, PPP1R3C, EXOSC10, GRP, TSPAN13, MNAT1, KCNJ15,
ABCA1, ACSL1, RGS17, LPIN1, GZMB, CKB, SCUBE2, SOCS1, ISOC1, CDC42EP3, ATP2A3, GREM1, SHB, SRM, EIF3J, PDE4D, ARG2, PURA, PRKAR2B, HOOK2, HMG20B, CALCA, KLHDC2, GJA1, WNT5A,
SNAPC3, ATP9A, LIPE, ADGRG6, PTCH1, DPP4, AUH, CAMP, PWP1, IL2RG, VKORC1, METRN, BSPRY, NKX2-1, PPP1R1A, TNS1, LGALS8, MAGEA1, PCSK1, MN1, UNC13B, SLC6A15, PRUNE2, ECM1, JAG2,
NFKB2, NID2, MALT1, GNLY, COL1A2, PLOD3, PLN, GRK5, SEZ6L2, AOC3, POU5F1B, NANOG, FHL1, UBA6, COL5A2, BCHE, PTGER3, PLIN1, LSM7, KIAA0753, GZMK, MTREX, CHST2, ATG3, CIDEC,
LEF1, CORO1A, TNNT1, TPM2, MCM6, CCL5, NR3C1, TUFT1, PAM, ZNF532, THBS4, RRP8, ACAA2, SORL1, INTS13, REEP1, ACAT2, PRPF4, NRIP3, REG1A, PLAG1, PGGHG, NDUFA8, HDDC2, RAB15,
STXBP2, CIAPIN1, TATDN2, PTPRCAP, PYGB, TFF1, PCDH9, S100P, AUTS2, SYNGR3, RGS5, ECPAS, METAP2, CDC25B, TCN1, PAX6, PDE8B, POGLUT2, TTC39A

Down-regulated or lower (247):
TYRP1, PHYH, KLK10, BBOX1, S100A7, CHI3L2, LY6D, TOPBP1, PDGFRA, GATA6, TFPI, EGR1, UBE2E1, BEX4, PRSS21, ALB, CEBPG, RBM3, ANPEP, BID, RAB7A, EPS8, ITIH2, DUSP1, KRT81,
CD99, APLP2, ST6GALNAC5, MT1M, CP, SFN, BAZ1A, RAC1, GFAP, SERPINA3, ABL1, EPHA2, KLK5, GNAS, CASK, ACSL5, KYNU, IGFBP4, EYA2, RTN3, MAPK6, GPC3, ICAM2, SLPI, CRABP2,
ALDH1A2, ENOPH1, AKR1B1, ARHGEF3, SERPINA5, INAVA, PPP2R5E, PLEKHB1, CHEK2, RGCC, ALCAM, TACSTD2, MSMO1, SLC26A3, SCGB1D2, KRT6A, ADO, DOK5, TST, CXCL1, CCN1, NOS3, IL6, GPM6A, LRRC23,
TMEM255A, CLTB, ABLIM1, THBD, PI3, CRK, LIMCH1, SATB2, SOX9, UBE2D1, SERPINF1, PLA2G4C, GSK3B, AFP, NDRG2, CRABP1, KLF4, KLK7, NES, KRT15, DRC9, KRT7, CCL20, ITGAE, SLC16A5,
OLFM4, PLSCR4, KHDRBS3, TMEM100, BAD, PDZK1IP1, ANXA11, MAOB, GALNT12, SOX17, MXRA5, TGM2, KLK6, AIM2, RNASE1, ADIRF, HNMT, CA2, AKR1B10, CXCL8, HSD17B2, MARCKS, APOA2, TRIM29, CAMK2N1,
KLF6, FABP5, CNN3, GABRP, CLIC5, CXADR, DDX3Y, ZBBX, LY86, KRT23, PTX3, CLCA4, VPS28, KRT13, PIP4K2A, ALDH3B2, LMO2, DAB2, IGFBP6, ZNF185, EREG, NINJ2, SUMO3, MT1E, MGST3,
PLK2, ZDHHC6, IER5, ICAM1, KRT6B, CDC42, SLCO1B3, TPPP3, FABP1, IL1R1, VTCN1, ATP6V0E2, EDN3, FAM171A1, ADAM28, GLDC, HMGCS1, TM4SF1, RTN4, FOSB, GATM, DNALI1, TNFAIP2, PTGER4, CCL2,
PHF20, UGT2B28, KRT17, NME5, ANXA1, F2RL1, MAFB, SUPV3L1, NEK2, SLC47A1, APOA1, KRT19, CLDN7, ACSL4, CSTA, KRT10, JAG1, LAMP3, OSER1, GTPBP8, ALDH1A3, S100A2, DEFB1, FOLR1, AMBP,
KRT16, S100A10, EIF1AY, SGK1, IFI27, PLAT, SCGB1A1, CST6, MED1, PTGDS, PTN, RAB11FIP1, STX3, CLIC4, MAFF, JUND, DKK1, ATF3, NT5E, MLF1, RBP1, IGF2BP3, KDM5D, KRT14, SPA17,
TMEM158, TMSB15A, SDC4, KLK8, RARRES1, APOC2, CLEC3B, NFASC, SLIT2, SMURF2, SNCAIP, BMP7, PIGR, FGFR2, KRT5, PER2, TFRC, EMP1, MDK, PAH, TF, C3
